Taf1 Ae Driven Leukemogenesis GSE100446 2
Homo sapiens, Enrichr library RNAseq Automatic GEO Signatures Human

Study: GSE100446
Set type: genes differentially expressed between conditions of a GEO RNA-seq study

Up-regulated or higher (250):
ABCA13, ABHD14A, ACTG1, ACTN1, ADAM9, ADAP1, ADORA3, AFF2, AGO1, AKR1C7P, ALAS1, ANKRD22, ANPEP, APLP2, APOLD1, ARSB, ASB2, ATF3, BAIAP2, BLACE, BMP2K, BSG, BSPRY, BUD23, C21orf91,
C3AR1, CCDC62, CCL3L3, CCL5, CD320, CD38, CD4, CD55, CD69, CD70, CD74, CD83, CDC42EP3, CDKN1A, CDV3, CH507-9B2.1, CIITA, CLEC5A, CLECL1, CLIC4, COL23A1, CR1, CSTA, CTSG, CTSH,
CTSS, CTSZ, CXCL1, CXCL10, CXCR4, DAPP1, DDX21, DDX55P1, DENND1A, DENND5A, DGAT2, DIAPH2, DNAJC13, DUSP16, DUSP4, DUSP5, DYNLT5, EAF2, EPHB2, ERF, ERRFI1, FBN2, FCGBP, FCGR2A, FERMT3,
FGFBP3, FNDC3B, FOSL2, FRY, FTL, FYB1, GADD45B, GAL, GAPT, GFOD1, GLA, GNS, GPR84, GXYLT2, GYG1, H1-0, H2AC4, HGF, HIVEP2, HOMER3, HSP90B1, HSPA5, HSPG2, ICAM1, ID1,
IFIH1, IFT57, IGFBP7, IGKC, IL1B, IL1RAP, IL3RA, IL5RA, IPCEF1, JUN, KDM1B, KLF2, KLF3, KLF6, LACC1, LCP1, LGALS1, LMO2, LOX, LOXL3, LPCAT2, LPO, LRG1, LRRC8C, LST1,
LY75, M1AP, MAFA, MAP3K8, MCTP1, MESP2, MFSD1, MLC1, MNDA, MS4A7, MSRB3, MT-ND1, MT-ND2, MT-ND3, MT-ND4L, MT1L, MT1X, MT2A, MTRNR2L8, NAGA, NDUFAF3, NFE2L3, NFKB1, NFKB2, NFKBIA,
NFKBIE, NFKBIZ, NHSL1, NIBAN1, NOCT, NOTCH2, NPL, NPW, OSTM1, P2RY8, PCDHGA11, PCK2, PDE4B, PDIA3, PDIA6, PER3, PGLYRP4, PIK3AP1, PIK3R5, PLA2G4C, PLAGL2, PLAU, PLB1, PLBD2, PLK2,
PLPPR2, PLPPR3, PMAIP1, PNMA6A, PNP, PNRC1, POU2F2, PPP2R3C, PRELID1, PRTG, PRTN3, PSTPIP2, PTGER4, PTGES3L, PTGES3L-AARSD1, PTPN6, PTPRC, RAB32, RASA4, RELB, RET, RGS14, RGS18, RIN1, RP2,
RPL22L1, RPL7AP14, RWDD2B, S100A9, S100P, SAMSN1, SEMA4A, SEMA6B, SEMA7A, SERPINA1, SLC12A8, SLC16A9, SLC22A4, SLC26A2, SLC2A5, SLC2A6, SLC43A3, SLC6A8, SMAD7, ST14, ST3GAL6, TASL, TENT5A, TEX22, TGFBR2,
THBS1, TLR2, TMEM154, TMEM179B, TMIE, TMSB4X, TMTC2, TNFAIP3, TNFSF13B, TNIP1, TNIP3, TPK1, TRAF3, TRDV2, TRH, TRIB1, UNC93B1, VSTM1, ZBTB2, ZC3H12A, ZC3H12D, ZEB2, ZG16B, ZMYND12, ZNF804A

Down-regulated or lower (250):
ABCC5 ABI2 AC093616.4 AC138969.4 ACAP3 ACBD7 ACE ADAMTS15 ADCK2 AFAP1L1 AFDN AKAP7 ANKRD20A1 ANKRD20A2P ANKRD20A3P ANKRD9 ANO8 AP1G2 ARF5 ARHGAP25 ARHGAP33 ATP6V0E2 ATP6V1A B3GLCT B4GALT6
BCL6 BIN1 BIVM BTN3A1 BTRC C21orf58 C9orf40 CARMIL2 CAVIN1 CCM2 CD48 CDC123 CDC7 CIB2 CMPK2 COL4A5 COPG2 CPNE3 CPOX CR848007.2 CROCC CTIF CYTH2 DCAF16 DCHS1
DCLK2 DDAH2 DDX11 DDX12P DDX17 DELE1 DENND4C DHTKD1 DNMBP DOK4 DOP1A EEF1AKMT1 ELAPOR2 ELMOD2 ENGASE ENTREP2 EPB41L5 ESRP1 EVA1B EVC EVI5L EXOC6B FAM111A FAM8A1 FANCL
FBXO3 FEN1 FHOD1 FIGNL1 FLYWCH1 GABBR1 GAD1 GDI1 GIMAP2 GIMAP6 GLCCI1 GLRB GLTP GMCL1 GOLM2 GPRASP2 GPRASP3 GRAMD1A GSPT2 GSTM4 H2AC21 H2BC7 H4C1 HAUS5 HECTD3
HEMGN HLTF ICAM3 IGSF8 IL11RA ING5 INPP5F INTS2 IQGAP3 ITGA2 ITGA3 ITM2A KATNAL1 KCNAB2 KCTD21 KIF3A LANCL1 LDLRAD4 LL0XNC01-116E7.1 LL0XNC01-221F2.2 MAGED4 MAGED4B MAGEE1 MAGEH1 MATCAP1
MELK MERTK MFGE8 MFN1 MFSD6 MIXL1 MKI67 MMP28 MMRN1 MORF4L2 MPZL1 MREG MTCO1P23 MVB12B MXD3 MYH10 MYO1G MYO6 N4BP2 NCAPD2 NEIL3 NEO1 NFYAP1 NIPAL3 NLGN2
NLRP1 NPHP4 NUMA1 OBSCN OGDHL OSBPL3 OTULINL PABIR2 PABPC1L PAG1 PASK PBK PDK3 PDP2 PDZD2 PIAS3 PIF1 PIGZ PLA2G12A PLCH1 PLCXD1 PLEKHA8 PLEKHG2 PPM1K PPP1R12B
PPP1R3B PRKD2 PRUNE1 PRX PRXL2B PTPN18 QRICH2 RAB27B RALGPS2 RAMACL RBCK1 RCAN3 RHEX RHOBTB2 RNF150 RP11-15E1.6 RP11-22B23.1 RP11-402J7.2 RP11-598P20.5 RP11-958N24.2 RTTN S100A4 SALL2 SCAPER SCARF1
SELL SEPTIN8 SESTD1 SH3GLB2 SIGIRR SKAP2 SLC22A17 SLC25A29 SLC25A30 SLC25A42 SLC46A3 SMAD5 SMAGP SMIM24 SPIN1 SPNS2 ST18 STARD5 STAT5A STX16-NPEPL1 TCAF1 TCAF1P1 TCF19 TCP1 TESK1
TK1 TMCC2 TMEM86A TMT1A TOP2A TOX TRIM62 TRO TSPAN13 TSPYL4 TTK VSIG2 WASHC2C WDFY4 WDR74 YIPF1 ZBTB22 ZC4H2 ZNF175 ZNF37BP ZNF443 ZNF491 ZNF709 ZNF887P ZWINT
